Rufinamide
Homo sapiens, Enrichr library LINCS L1000 Chem Pert Consensus Sigs

Set type: genes differentially expressed after treatment with a drug or compound
Resource: https://maayanlab.cloud/sigcom-lincs/#/Download

Up-regulated or higher (247):
KRT15, CCL20, PLN, MAP4K5, WASHC4, BIRC5, SLC25A11, AKAP12, GNG11, ALDH1A1, PRMT1, IFRD1, JMJD6, EYA1, TGM1, LAPTM5, PPP1R14B, SULF1, HMOX1, RPL10, ISL1, CD69, CKM, EPHX1, LONP1,
SPON2, ARHGEF12, C1QB, PDZRN3, MTUS1, FGG, GATA6, HLA-DPA1, THBS2, ACAT2, TPPP3, CRABP2, PER3, TLE4, TMEM14B, PPP1R3C, TTK, CD164, CCNB1IP1, MN1, PITX1, RAD21, PITX2, TPM4, CTPS1,
NRP1, TCF21, DENND5A, KIF20A, MRPL12, UBE2M, DLD, CSTA, SINHCAF, TIMP3, WTAP, NDEL1, RIPK4, KRT6B, MS4A4A, PRC1, SERPINB2, BCL2A1, KCTD3, FLG, GAB2, GAL, CRISP3, DNAJA3, PDPK1,
APOE, SFRP4, ADI1, ALDH7A1, ACOT9, BNC2, TGFBR2, RACGAP1, DOCK4, UBE2S, P2RY14, TMEM45A, PDLIM2, FXYD1, RAC2, GADD45G, METTL17, PI4KA, CSRP2, MAD2L1, UCKL1, IGFBP3, PMP22, TGFB1I1, CHST15,
SDF4, FOS, CDC20, IKBKG, ICAM1, SUN1, ACSL1, CHI3L1, WT1, DLK1, CDC42BPB, DSC3, MMP1, CENPM, TMPRSS11E, AMD1, TFAP2C, PRDX2, NETO2, BMI1, LCN2, CXCL12, CNN3, FASTKD4, NUPR1,
PPP1R13B, MSLN, FADS2, CD300A, LAPTM4B, S100A8, RNH1, TK1, TFPI2, CA2, ZFHX4, STAR, PRG2, PTPN13, PRUNE2, STIP1, SEC23A, LUM, SCML1, CD200, NFATC4, CD74, NMU, LSM5, KCTD12,
CRLF1, FABP6, EIF5A, CD34, NBL1, CCN5, FCMR, MALL, UGCG, GPNMB, CKB, KCNK3, FCGR2B, EMP2, RETN, FLRT2, PTP4A3, MEIS2, ITGB2, ZNF512B, DCT, BCAT2, RHCG, SH3TC1, ANPEP,
TNNC2, CALD1, HHEX, KLK10, MTDH, COL5A1, WASF1, DHCR7, PFKM, LOX, SPDL1, MB, NQO1, FERMT2, FLNB, AMDHD2, ARHGEF4, CCNB2, ITGAM, ABCB4, GNA15, C1QBP, NPY, THBS1, DAPK1,
CORO1C, GTF3C1, SUPT16H, SLC6A8, DCN, VCAM1, GSTT2, POLD2, EPS8, PFKP, LGALS2, CA12, KLK11, TDG, DKC1, SRGN, RUFY3, SLC43A3, AK1, MNDA, PLXNA2, NOP16, NCAM1, CCNA2, KLK8,
SAR1B, SAMSN1, MS4A6A, APOA1, MUC4, GABRE, YME1L1, DEFA4, DSG1, CEACAM6, PRPF8, SPRR2B, CWH43, PGGHG, RGS1, C1QA, CCN3, DUSP1, TYROBP, ME1, LST1, CHPT1

Down-regulated or lower (243):
KCNJ2, BTG1, GNAS, TAPBP, GCHFR, ARMCX2, CDK2AP2, CCK, NAP1L3, PROM1, ADRB2, SPINK1, DBI, LIPG, NEU1, PRKCQ, RPL14, SUV39H1, KRT17, SERPINI1, TIMP4, SLC17A7, PPFIBP2, FABP7, STAT3,
MT1G, MAP1LC3B, MECOM, PLAAT3, NELL2, CLU, VSNL1, ZIC1, SNAP25, GPX7, CAST, KLRK1, IFIT2, GSTK1, TRAPPC2, CUTA, IL1R1, ITPRID2, LYRM1, SORD, RELB, HSPA2, SCG3, PRDX1, CREB1,
SEMA5A, CES1, SLC35G2, ASS1, PSMB8, FNDC3B, MT1H, AOC1, LAP3, HNMT, JAM2, GPM6B, EIF3F, WIPI1, ARHGEF40, ERMP1, IL1B, RASIP1, GPRC5A, TGFA, PLPP2, IKZF1, PPBP, FAM107A, FXR1,
MT2A, LGALS3, ACSL4, PAK1, PIP, SV2B, KLHL24, PIPOX, MFAP3L, KIF21B, TNFRSF21, HEATR1, SELENOP, TXNIP, CD9, ID1, FADD, IL17RB, TPD52, PTCH1, FYN, CHN2, LMBRD1, NCAN, ADCY1,
SLC2A10, RBM47, TENT5A, INA, MT1HL1, TESC, SCGB1D2, DAXX, KCNJ16, MBTPS1, CYBA, GPX2, PTGS2, OLFM1, ADGRG2, SH3GL2, SKAP1, LMCD1, BTG2, SERPINA3, PLPP1, LY75, CST1, POSTN, PTPN4,
IGF2BP3, FBXO2, TAP1, NBR1, CTSC, SERPINA1, CARMIL1, TIMP1, S100A11, ANXA2, PPA1, EFHD1, CXADR, TGIF1, CDC42SE1, TPBG, ATIC, HMGA1, SEL1L3, PIP5K1B, MT1E, GSPT2, PUS3, DKK1, MKNK2,
SPATS2L, BMP2, PADI2, PRPF4, ZNF423, PDZK1, BPGM, CADPS2, RBM34, NUDT11, NMRK1, VNN2, MRPS16, POU2AF1, INSR, LEPROT, KRT7, SH3BP4, CXCL5, NFKBIE, LCK, CD59, LRP4, APOD, UTP11,
PLAAT4, WEE1, SLPI, IFITM1, CLTA, SCGB2A1, PAPSS2, SEC14L1, SOX9, CLDN10, RAB9A, CFB, TPM2, CYP1B1, KLF10, MT1F, PCSK1, CYP26B1, CXCL2, STC1, DSTN, SPOCK1, NAP1L2, E2F5, APLNR,
HSPA8, BRCA1, KRT81, NFATC3, KRT23, ANXA1, CAMK2N1, RAB11FIP1, GAD1, MT1X, SAT1, ADA2, CXCL14, PIK3R3, TRAPPC3, IGBP1, ZNF165, MAP2K6, SALL1, EIF4A2, LAMC2, MXRA5, RPL36AL, SORL1, LASP1,
GRIA2, BEX1, TRIM8, SCGB2A2, SWAP70, TCIM, BLNK, SSB, ANXA5, DNAJC6, GSTT1, ADIRF, LIPT1, MNAT1, FKBP11, POLG2, FEZ2, SPP1
